Organism: Homo sapiens
Source: Enrichr library Table Mining of CRISPR Studies
Set type: hits from tables of published CRISPR screens

Genes (16):
ACO1 CYBRD1 FLVCR1 FTH1 FTL HAMP HEPH HFE HRG1 IREB2 LCN2 SLC11A1 SLC11A2 SLC22A17 SLC40A1 TFRC

Gene list: Iron macrophage handling selected involved, PMC5362662 (Table1)
Study: PMC5362662
